CHMP7
Homo sapiens, Harmonizome dataset CM4AI KOLF21J CRISPRi Gene Perturbation Atlas

charged multivesicular body protein 7.  (NCBI Entrez Gene Database, 91782)

Set type: gene perturbation
Association: gene-gene perturbation associations by differential expression of gene A following perturbation of gene B
Measurement: gene expression by RNA-seq

Increased expression (258):
C1orf116, TLX3, MYOM3, PECAM1, PTGFR, GNAT3, HPGD, C2orf80, TMEM217, LCN15, RGPD4, TUBB1, ASB12, ZNF662, FOXA1, OR10A6, CDKN2B, TMEM100, LRRC52, CSTL1, KCNJ9, PTH2, PRL, KCNE2, LGI1,
LRRC61, OR6B1, PASD1, KIF12, OR14A2, LANCL3, OR51I2, AHSG, TRAF3IP3, PADI4, TOMM6, MS4A6A, PCDHGA11, NAA11, PROB1, PTGS1, GALR2, CPLX3, DPYSL4, THEMIS, CYP4A22, EMCN, RNASE6, TMPRSS15, SPINK6,
HSFX3, ABCC11, XKR3, DYNAP, SOAT2, ABCB11, TAS1R1, IL1R1, C7, PLB1, SPDYC, LMNTD2, CYP2C8, CIMAP1B, TMA7B, H2BC3, DNAAF8, MIX23, OTOS, UNC93A, AANAT, PDF, PLCZ1, C1QTNF1, TBX3,
HSPB6, SLC22A10, GJA9, CST11, ZNF287, COL20A1, STKLD1, SPOCK2, CHRND, WDR87, GIP, IZUMO4, OASL, MIA, IL4, TMCO2, NR1I2, NR1I3, PSAPL1, GHSR, AMBP, TEX101, CCDC17, PLIN4, EHF,
MUC16, ALOXE3, COL17A1, PPP1R14D, HRCT1, SLC22A24, PLA1A, C8orf89, AADAC, EPGN, AGXT2, TMEM139, AQP8, HHATL, SLC32A1, TNP2, LAIR1, HAVCR1, F2RL2, SH2D4B, GABRR1, C2CD4B, TEX11, KLK6, SPMIP1,
SPTA1, ERVV-1, HPGDS, CNR1, FKBP1C, TTC29, ZNF835, EVI2A, FCER1G, CFI, NKX6-1, CCNI2, CRYBA4, AMN, SPHKAP, TSPYL6, SYNGR4, VAV1, GPR68, SLC6A20, PLCD4, QRFP, CHST5, PRRX1, CARD6,
SCN3A, FNDC9, CYP2J2, TRPM5, VAX2, ALOX15B, DES, SPRN, HSPB9, SCGB1A1, ASAH2, AGR2, ZBED6, LRRC43, ADGRF5, SYTL4, FADS6, CLIC5, MT1A, DNAH12, MSLN, RERGL, OR56A4, HSPB8, ARL9,
TRMT1, SEC24B, ADM5, RCAN2, ARL5A, AHDC1, UROS, API5, IGBP1, HGF, ADRA2B, MED8, LRRC8D, FBXO16, EOLA1, PRKCH, AXDND1, VIRMA, TNFSF4, TRAPPC5, THBS4, TMOD3, MRPL30, TMEM238, CAPN12,
PAGR1, MOV10L1, ZFP3, LEMD3, MASP1, LZTS2, NNT, ATF7IP2, PEX6, ZNF623, SNX16, RBSN, FBXW10, ZNF875, LCTL, FBXL12, LZTS1, POLR3GL, AIDA, PPCS, PCTP, CASP6, CPLANE2, TENT5D, FMO1,
GTF2H2, CCDC68, TAS2R30, KLF5, ZSCAN12, RTL8B, SFRP4, SPOPL, PGM3, ZBTB47, SLC36A4, KIF27, PFN1, H3C2, SSNA1, TNRC6B, SEC63, FAHD2B, FNDC4, CYB561A3, KREMEN1, PRKCSH, GATAD1, CREBL2, UPB1,
RUVBL1, CHMP4A, DBN1, MED15, PPP5C, PTGR1, H2AZ1, ALPL

Decreased expression (142):
- IRF2-DT (IRF2 divergent transcript)
- TTLL9 (tubulin tyrosine ligase like 9)
- NPIPA7 (nuclear pore complex interacting protein family member A7)
- RASSF6 (Ras association domain family member 6)
- CPLX1 (complexin 1)
- IL18R1 (interleukin 18 receptor 1)
- MAFF (MAF bZIP transcription factor F)
- NFE2 (nuclear factor, erythroid 2)
- C16orf54 (chromosome 16 open reading frame 54)
- CC2D2B (coiled-coil and C2 domain containing 2B)
- KPNA7 (karyopherin subunit alpha 7)
- SPATA32 (spermatogenesis associated 32)
- TTBK1 (tau tubulin kinase 1)
- CLC (Charcot-Leyden crystal galectin)
- ZNF541 (zinc finger protein 541)
- CD300A (CD300a molecule)
- PCDHB4 (protocadherin beta 4)
- UGT1A8 (UDP glucuronosyltransferase family 1 member A8)
- RPS21-DT (RPS21 divergent transcript)
- SLC1A2 (solute carrier family 1 member 2)
- VASN (vasorin)
- DUSP18 (dual specificity phosphatase 18)
- MCMDC2 (minichromosome maintenance domain containing 2)
- LECT2 (leukocyte cell derived chemotaxin 2)
- SCN7A (sodium voltage-gated channel alpha subunit 7)
- CATSPERD (catsper channel auxiliary subunit delta)
- RAB44 (RAB44, member RAS oncogene family)
- CEMP1 (cementum protein 1)
- DNAAF19 (dynein axonemal assembly factor 19)
- AKR7L (aldo-keto reductase family 7 like (gene/pseudogene))
- KLRK1 (killer cell lectin like receptor K1)
- CELF6 (CUGBP Elav-like family member 6)
- TIGD3 (tigger transposable element derived 3)
- CYS1 (cystin 1)
- ITGA11 (integrin subunit alpha 11)
- ZNF750 (zinc finger protein 750)
- INSL3 (insulin like 3)
- PCDHGA1 (protocadherin gamma subfamily A, 1)
- MZB1 (marginal zone B and B1 cell specific protein)
- IP6K3 (inositol hexakisphosphate kinase 3)
- DND1 (DND microRNA-mediated repression inhibitor 1)
- BAHCC1 (BAH domain and coiled-coil containing 1)
- SEL1L2 (SEL1L2 adaptor subunit of SYVN1 ubiquitin ligase)
- SERPINB4 (serpin family B member 4)
- NYX (nyctalopin)
- ART4 (ADP-ribosyltransferase 4 (inactive) (Dombrock blood group))
- PAGE4 (PAGE family member 4)
- AMH (anti-Mullerian hormone)
- GSK3B (glycogen synthase kinase 3 beta)
- WDR72 (WD repeat domain 72)
- APOBEC2 (apolipoprotein B mRNA editing enzyme catalytic subunit 2)
- CALCR (calcitonin receptor)
- IFT122 (intraflagellar transport 122)
- FNBP1L (formin binding protein 1 like)
- RUBCN (rubicon autophagy regulator)
- VPS54 (VPS54 subunit of GARP complex)
- ARL15 (ARF like GTPase 15)
- VPS51 (VPS51 subunit of GARP complex)
- APOBEC3C (apolipoprotein B mRNA editing enzyme catalytic subunit 3C)
- PTGES (prostaglandin E synthase)
- HYKK (hydroxylysine kinase)
- BCL2L2 (BCL2 like 2)
- CCAR2 (cell cycle and apoptosis regulator 2)
- WIPF1 (WAS/WASL interacting protein family member 1)
- TXK (TXK tyrosine kinase)
- C19orf12 (chromosome 19 open reading frame 12)
- CLEC16A (C-type lectin domain containing 16A)
- HACD2 (3-hydroxyacyl-CoA dehydratase 2)
- VSTM2L (V-set and transmembrane domain containing 2 like)
- PTCH2 (patched 2)
- CACNB3 (calcium voltage-gated channel auxiliary subunit beta 3)
- FPR3 (formyl peptide receptor 3)
- CHGA (chromogranin A)
- GALNT13 (polypeptide N-acetylgalactosaminyltransferase 13)
- WRAP53 (WD repeat containing antisense to TP53)
- POLI (DNA polymerase iota)
- SOX11 (SRY-box transcription factor 11)
- GABBR2 (gamma-aminobutyric acid type B receptor subunit 2)
- PURG (purine rich element binding protein G)
- FBRSL1 (fibrosin like 1)
- CEP104 (centrosomal protein 104)
- KIRREL3 (kirre like nephrin family adhesion molecule 3)
- RRAGB (Ras related GTP binding B)
- ZBTB8B (zinc finger and BTB domain containing 8B)
- SPINK2 (serine peptidase inhibitor Kazal type 2)
- ZNF300 (zinc finger protein 300)
- UTP3 (UTP3 small subunit processome component)
- COBL (cordon-bleu WH2 repeat protein)
- CBX6 (chromobox 6)
- LIN7A (lin-7 cell polarity scaffold A)
- RAB39A (RAB39A, member RAS oncogene family)
- FBXO43 (F-box protein 43)
- AFAP1 (actin filament associated protein 1)
- ZNF544 (zinc finger protein 544)
- AGPAT3 (1-acylglycerol-3-phosphate O-acyltransferase 3)
- SSR2 (signal sequence receptor subunit 2)
- TTLL2 (tubulin tyrosine ligase like 2)
- NUDT12 (nudix hydrolase 12)
- PSIP1 (PC4 and SRSF1 interacting protein 1)
- PARVA (parvin alpha)
- RASSF9 (Ras association domain family member 9)
- ERCC6L (ERCC excision repair 6 like DNA helicase)
- ZNF763 (zinc finger protein 763)
- TMEM114 (transmembrane protein 114)
- CTHRC1 (collagen triple helix repeat containing 1)
- SVEP1 (sushi, von Willebrand factor type A, EGF and pentraxin domain containing 1)
- ADGRA2 (adhesion G protein-coupled receptor A2)
- SERPINF2 (serpin family F member 2)
- FAM167B (family with sequence similarity 167 member B)
- GLI2 (GLI family zinc finger 2)
- GLI3 (GLI family zinc finger 3)
- ITGA2B (integrin subunit alpha 2b)
- S1PR2 (sphingosine-1-phosphate receptor 2)
- PLA2G12A (phospholipase A2 group XIIA)
- RP2 (RP2 activator of ARL3 GTPase)
- PHC1 (polyhomeotic homolog 1)
- SLC4A2 (solute carrier family 4 member 2)
- ZC3H6 (zinc finger CCCH-type containing 6)
- KCNT2 (potassium sodium-activated channel subfamily T member 2)
- CDC6 (cell division cycle 6)
- STARD3 (StAR related lipid transfer domain containing 3)
- PAPOLA (poly(A) polymerase alpha)
- GATB (glutamyl-tRNA amidotransferase subunit B)
- KRIT1 (KRIT1 ankyrin repeat containing)
- UTP15 (UTP15 small subunit processome component)
- HHIP (hedgehog interacting protein)
- SEMA4G (semaphorin 4G)
- SIPA1L3 (signal induced proliferation associated 1 like 3)
- ZYG11B (zyg-11 family member B, cell cycle regulator)
- SNCB (synuclein beta)
- CHD4 (chromodomain helicase DNA binding protein 4)
- NUDT17 (nudix hydrolase 17)
- TYW3 (tRNA-yW synthesizing protein 3 homolog)
- TFCP2L1 (transcription factor CP2 like 1)
- DHX36 (DEAH-box helicase 36)
- CNDP2 (carnosine dipeptidase 2)
- SH2D4A (SH2 domain containing 4A)
- MTREX (Mtr4 exosome RNA helicase)
- ADISSP (adipose secreted signaling protein)
- ARFGAP2 (ARF GTPase activating protein 2)
- EMD (emerin)
- GJC1 (gap junction protein gamma 1)
